Gene list: SB-271046
Species: Homo sapiens
Database: Enrichr library LINCS L1000 Chem Pert Consensus Sigs
Set type: genes differentially expressed after treatment with a drug or compound
Resource: https://maayanlab.cloud/sigcom-lincs/#/Download

Up-regulated or higher (246):
ABCC5 ACACA ACOT9 ACSL3 ACTL6A ADAMDEC1 ADAMTS5 AFP AGPAT2 AKR1C1 AKR1C2 AKR1C3 ALDH2 ALDH3A2 ANO10 APBB2 APOC1 ASCL1 ATP6V0E2 ATP8A1 AURKB BCL11A BCL2A1 CAPG CAPN3
CASP3 CCDC86 CCDC92 CCL20 CCN3 CCNB1IP1 CD200 CD320 CD37 CD55 CD83 CDC20 CDK14 CDK2AP2 CDKN2C CEACAM6 CEBPG CEP55 CHI3L1 CHP1 CLEC7A COCH COG7 COL7A1 COL9A2
CRABP1 CST3 CSTA CTSH CXCL10 CXCL13 CYBRD1 CYCS DAPK1 DCAF16 DCT DHCR24 DLK1 DNAJA3 DNAJC9 DRAM1 DSE DTX4 EDF1 ELANE ELN ENO2 EPHX1 EYA2 FADS1
FADS2 FARP1 FASN FBLN5 FMO2 FN1 FOLR1 FST G3BP2 GABRE GABRP GANAB GATA2 GINS1 GLS GPI GSDME HACD1 HAT1 HERPUD1 HLF HMGB2 IGFBP5 IKBKE IKZF1
IL2RG IL32 INSIG1 ITGAE ITGB1BP1 KAZN KCNN4 KDELR3 KIF14 KRT19 KRT7 LIMD2 LMO4 LOXL1 LTF LUM LYN LZTS3 MAD1L1 MAMLD1 MAOA MCM2 MCM5 MCM6 MEF2C
MEIS2 MGP MICAL2 MLPH MMP11 MMP12 MOXD1 MPHOSPH8 MRPS12 MUC1 MYB MYBL1 NAV2 NBEA NDUFS1 NMT2 NNT NOP16 NOP56 NPC2 NPDC1 NQO1 NSDHL ODC1 PACSIN3
PBX1 PC PCGF2 PCNA PCP4 PDE2A PDZRN3 PEG10 PEPD PGD PHLDA2 PIK3CD PIR PKM PLAUR PLCB1 PLOD2 PMEL PMM2 PMP22 POLR2I PON3 POSTN POU2AF1 PPP3CB
PRMT1 PROM1 PRPF19 PRSS21 PSIP1 PTX3 RAB38 RASSF4 RBPMS RELB RFC3 RFTN1 RNF130 RPL10 RPS5 RPS6KA2 RRAGD RRS1 RTN3 SAT1 SCD SCML2 SCN3A SCNN1A SDC4
SERPINA1 SF3B5 SFTPB SGCE SH3BP4 SLC24A3 SLC25A6 SLC47A1 SLC5A6 SNRPB SNX5 SOCS1 SOD2 SOX9 SPIB SPP1 SPRY2 SREBF1 ST3GAL5 STC2 SULF1 SUPV3L1 TACSTD2 TBX3 TCEAL9
TCL1A TFRC TGM2 THBS1 THBS2 TIMP1 TIMP3 TMEM158 TNFAIP2 TNFRSF11B TNFSF10 TPCN1 TPSAB1 TPSB2 TRAPPC3 TWIST1 TYMP UCHL1 UGT2B28 VIPR1 YME1L1

Down-regulated or lower (249):
PRF1, TFPI2, KLF10, ACKR1, TAOK3, QPCT, PLA2G2A, OAS2, NR3C1, STOM, TRIM32, BCAT1, DIAPH1, ASS1, ZNF165, CASP4, KLK5, RAB21, MGLL, RAB11FIP1, ANGPT2, CASP10, PTCH1, PF4, GALNT11,
TXN, GATAD2A, USP7, SLC39A8, KLK7, TYROBP, PLK1, FYB1, LEF1, IFIT1, ELL2, DEFA5, PRR5L, SCEL, STK17A, METRN, SNAP25, SLC2A5, DEGS1, GTPBP8, LAMB1, PDGFD, ITGA6, LMO2, AREG,
NAT1, GBP2, MED21, RALBP1, IGLL1, DNAJC12, CNOT4, TNNT1, E2F2, PPBP, CALB1, MUC2, REG3A, RCAN1, CASP1, TM9SF3, SYNM, CTSO, TGFBR2, ECI2, ADO, NELL2, CTSW, DSG1, RGCC,
HSBP1, BRD2, GJA1, CLDND1, TSPAN5, IL18, ANXA4, GUCY1A1, FLRT3, CMAS, MAP9, EHD3, TSPAN13, TP53BP2, ELOVL2, SLC30A1, COLEC12, VWA5A, PCSK1, EIF1, TGFBI, HSPA2, ANXA1, C2CD5, IFI27,
ZNF329, LPIN2, INPP4A, EDN3, SIRT3, STUB1, CRYBG1, BTG1, NOTCH2NLA, COL18A1, SYBU, LYPD1, LYPLA1, DNM1L, ZIC1, SLC6A15, CALD1, F3, CPVL, ZFP36L2, CST1, SPRY1, COL17A1, SLC35F2, HBB,
VWF, WDR26, ELK3, LXN, DEFB1, EPHB2, GATM, ETNK1, CASP7, SPINK2, CXCL14, AQP3, EEF1A2, FGFR3, OAS3, TUBB2A, CFD, SLC12A2, MCL1, GLIPR1, PRKCH, CAST, EGR3, TOB1, FABP7,
APOD, NBN, CD93, DCTN4, BCHE, SEMA3A, DAXX, CRABP2, TIAM1, GPR171, SPON2, SIK1, MAST2, SPINK4, NPTX2, CX3CR1, SCRG1, SPATA2L, RGS5, AIDA, ZNF586, ITPRID2, PNOC, L1TD1, RAPGEF2,
ARHGAP29, ITM2C, KRT20, ATP6V1G1, GNAS, WNK1, TARP, AKAP7, ALDH1A3, NETO2, S100P, STK10, HOPX, TXNIP, LPAR2, KLK6, GPR37, GPER1, SORL1, AHNAK, SPINK1, TDO2, SLC38A2, GPM6B, AFF1,
MAFB, PDGFA, SPARCL1, ADA, MCAM, CH25H, S100A8, FLT3, RREB1, FHL1, SELENOP, HOXC6, THSD7A, MICALL1, LGALS4, ABCA12, F2RL1, MFAP3L, ASXL2, NLGN4X, SLC7A5, ARAP2, CDIPT, TWSG1, KLK8,
KLRK1, C1QB, RNF11, SERPINB6, KCTD12, AQP1, SEL1L3, TFF1, DDX60, PARP8, PSAT1, S100A10, SLAMF7, RNASE1, CPT1A, MAP7, DLD, RESF1, ALCAM, ACTG2, CA2, CD96, NVL, ID4
